Organism: Homo sapiens
Source: Enrichr library RNAseq Automatic GEO Signatures Human
Set type: genes differentially expressed between conditions of a GEO RNA-seq study

Up-regulated or higher (250):
ABCB1, ACOX2, ADCY6, AFDN, AGAP1, AKR1C3, ALDH1A1, ANK3, ANO9, APBA1, APBB1, APOL3, ARFGEF3, ARHGAP29, ARHGEF11, ARHGEF12, ARMCX2, ARPIN, ASAP3, AVP, B3GNT9, BACE2, BEX5, BMF, BTG2,
C1orf115, C1orf226, C1QTNF1, CAVIN2, CD4, CDC42BPB, CDC42EP5, CEACAM1, CEP112, CEP170B, CFH, CHRM3, CLIC2, CNTNAP1, COL27A1, COL6A1, COL6A2, CRHBP, CUEDC1, CYP1A1, DAB2IP, DBNDD1, DCHS1, DDR1, DMPK,
DMWD, DOCK1, DPP4, DRC11, DSC2, DTX1, DTX3, DUSP3, EBF4, EFCC1, EMCN, EMP2, ENO2, EPB41L1, EPHX2, ERICH5, ETS1, F2RL3, FAM241B, FAM47E, FAT4, FBN1, FCGR2B, FMNL3, FOXO1,
FXYD6, GABBR1, GASK1B, GBP4, GBP5, GIMAP4, GLI2, GLIS3, GLUD2, GNG12, GPAA1P2, GPC1, GPC5, GPR161, GVINP1, GYPE, HIF3A, HLF, HOXA5, HSD17B14, IFI44L, IFITM3, IL1R1, IQSEC2, ITGA3,
ITGAM, JAG2, JCAD, KCNT2, KIFC2, KITLG, KLHDC8B, KSR1, LAMA3, LAMA5, LGMN, LGR5, LILRB2, LIMCH1, LMNA, LPP, LRP1, LRRN1, LSR, LY6H, MAGED4B, MAGI1, MANSC1, MAPRE3, MCC,
MDGA2, MECOM, MEIS1, MFAP2, MFAP3L, MLF1, MLLT3, MME, MPZL2, MTMR9LP, MYCT1, MYL9, MYO1C, MYO3A, MYO5C, NBPF20, NCKAP1, NEIL1, NFIB, NFKB2, NKAIN2, NLGN2, NOS1AP, NRBP2, NRIP1,
NSUN7, NUDT14, NUDT16L2P, OPLAH, OPTN, PANX2, PBK, PBX1, PDE10A, PDE1C, PDE4DIP, PEAR1, PGGHG, PHETA2, PLD2, PLEC, PLPP3, PPARD, PPFIBP2, PRDM16, PRKCZ, PROKR1, PTK2, PTMS, PTPRF,
PTPRG, RAB27B, RAB3B, RAB6B, RAPGEF2, RAPGEF3, RBPMS, RHOD, RNF224, RP5-1187M17.10, RPS6KA2, RTN1, SAMD3, SCN9A, SELENOM, SELENOP, SEPTIN3, SERPING1, SETBP1, SEZ6L2, SHANK3, SHE, SKAP1, SLC16A2, SLC22A17,
SLC2A5, SLC34A3, SLC4A3, SLC4A8, SLC8A3, SNAP25, SOCS2, SORBS2, SOX8, SPAG17, SRPX2, SRRM3, STXBP1, SYNE2, SYNM, SYTL4, TACSTD2, TAFA2, TC2N, TCEAL7, TDRP, TEAD3, TGFB1I1, THRB, TIMP3,
TJP1, TLE2, TM4SF1, TM4SF18, TMEM200A, TMEM45B, TOM1L1, TPM2, TPTEP1, TSHZ3, TSPAN6, TSPAN7, TTC39B, TUB, ULK4P1, VCAN, VXN, WFS1, WIPI1, WLS, WWTR1, ZFPM2, ZNF204P, ZNF423, ZNF532

Down-regulated or lower (250):
AATF, ABCC4, ACAA2, ADGRG3, AFF2, AFG2B, AKAP1, ANKRD27, APBB1IP, APLN, APOBEC3C, ATP1A3, ATP5MF, BAHCC1, BCKDHA, BCL2, BLM, BRCA1, BRCA2, CALR, CAMKK2, CAT, CCDC34, CCNA1, CD86,
CD96, CDT1, CEACAM6, CEBPA, CENPH, CENPV, CHCHD3, CHCHD4, CHST11, CHST2, CITED4, CLEC12A, CLEC5A, CLECL1, CLNS1A, CNKSR2, COLGALT1, COTL1, CPA3, CST7, CTB-133G6.1, CTD-2207O23.3, CTSC, CTSE, CXCR4,
DCPS, DDI2, DENND10, DENND3, DIS3L, DOK1, DSCC1, DTD1, DTL, DUSP10, EIF3C, ERLIN1, ESYT2, EXOSC5, EZH2, FARSA, FARSB, FASTKD4, FBLN2, FBXO45, FCER1A, FCGR1A, FNDC3B, FRAT2, GALNT14,
GALNT3, GAS7, GCSH, GEMIN5, GGCT, GLA, GLUL, GMCL1, GPR183, GPR65, GPT2, GRAMD4, GRPEL1, GYPC, HDHD5, HGF, HPGDS, HSH2D, IGFBP2, IGFBP7, IGLL1, IKBIP, IKBKE, IL17RA, IL2RG,
IMP4, IMPA2, INTS13, IRF8, ITGAL, ITPKA, JADE1, KCNK5, KCNQ5, KDM5B, KLHL13, KNOP1, LAT2, LDLRAD3, LGALS1, LMBR1, LPO, LRPAP1, LRPPRC, LRRC40, LSM12P1, LSM6, LSP1, LYRM7, LYZ,
MACROH2A1, MDH2, METTL16, MGAM, MIOS, MLC1, MLEC, MND1, MPO, MRM1, MRM2, MSL2, MTFR2, MTM1, MYB, MYC, MYO1F, NAT10, NCR3, NIBAN1, NPM3, NREP, NUCB2, ODC1, ORC1,
ORC5, P2RY8, PAG1, PALM2AKAP2, PIGT, PLAUR, PLD1, PLEK, PLPPR3, PLTP, PM20D2, PNMA6B, PPIAP22, PPIH, PRAM1, PRKCD, PRMT3, PRPF4, PRSS57, PTMA, PUS7, PXK, PYGL, RAB44, RAB7B,
RAB8A, RAP2B, RASGRP2, RBL1, RFC2, RFX8, RHEX, RNASE2, RNASE3, RNASE6, RNASEH2A, RPS3AP43, RRP7A, RTN4R, RUNX1, RUVBL2, SAMM50, SCAMP1, SCCPDH, SERPINB1, SERPINB8, SIGLEC17P, SIGLEC6, SKAP2, SLA2,
SLC16A10, SLC18A2, SLC25A19, SLC27A2, SLC28A3, SLC31A2, SLC35F2, SLC45A3, SMARCC1, SMIM24, SNRPF, SORD, SOX4, SPARC, SPNS3, SSBP1, ST3GAL4, STAR, STK39, SUCNR1, SYS1-DBNDD2, TBC1D14, TDRD9, TERT, TESC,
TFAP4, TFB2M, TIFAB, TM7SF3, TMX4, TNFRSF1A, TNFSF13B, TNNI2, TNPO3, TOMM70, TPM4, TRGC1, TRGC2, TRPM2, TSN, TSPOAP1, TTC7A, TUBB6, UBASH3B, VPS33A, VSTM1, WT1, XYLT1, ZBTB16, ZHX1-C8orf76

Set: Transcriptome Itga3 Expanded Cb GSE130974 1
Study: GSE130974
